Organism: Homo sapiens
Source: Enrichr library Old CMAP
Set type: genes differentially expressed after treatment with a drug or compound
Resource: http://www.broadinstitute.org/cmap/

Up-regulated or higher (100):
- AKT3 (AKT serine/threonine kinase 3)
- ASAP1-IT1 (ASAP1 intronic transcript 1)
- ASPH (aspartate beta-hydroxylase)
- ATF5 (activating transcription factor 5)
- ATP2C1 (ATPase secretory pathway Ca2+ transporting 1)
- ATP6V1H (ATPase H+ transporting V1 subunit H)
- BCL3 (BCL3 transcription coactivator)
- BCL6 (BCL6 transcription repressor)
- BICD1 (BICD cargo adaptor 1)
- BNIP1 (BCL2 interacting protein 1)
- CALHM2 (calcium homeostasis modulator family member 2)
- CBLB (Cbl proto-oncogene B)
- CD180 (CD180 molecule)
- CEACAM5 (CEA cell adhesion molecule 5)
- CHAC1 (ChaC glutathione specific gamma-glutamylcyclotransferase 1)
- CHRNA2 (cholinergic receptor nicotinic alpha 2 subunit)
- CLIC4 (CLIC family member 4)
- CTH (cystathionine gamma-lyase)
- CYLD (CYLD lysine 63 deubiquitinase)
- DAPK1 (death associated protein kinase 1)
- DPYSL2 (dihydropyrimidinase like 2)
- DUSP10 (dual specificity phosphatase 10)
- EHD1 (EH domain containing 1)
- ENPP2 (ectonucleotide pyrophosphatase/phosphodiesterase 2)
- EPM2A (EPM2A glucan phosphatase, laforin)
- EPS8L1 (EPS8 signaling adaptor L1)
- ERG28 (ergosterol biosynthesis 28 homolog)
- EVI5 (ecotropic viral integration site 5)
- EXT2 (exostosin glycosyltransferase 2)
- FCHO1 (FCH and mu domain containing endocytic adaptor 1)
- FYN (FYN proto-oncogene, Src family tyrosine kinase)
- GAB2 (GRB2 associated binding protein 2)
- GCNT1 (glucosaminyl (N-acetyl) transferase 1)
- GFPT1 (glutamine--fructose-6-phosphate transaminase 1)
- GIN1 (gypsy retrotransposon integrase 1)
- GNB1L (G protein subunit beta 1 like)
- GSAP (gamma-secretase activating protein)
- GTF3C1 (general transcription factor IIIC subunit 1)
- GTPBP2 (GTP binding protein 2)
- HBP1 (HMG-box transcription factor 1)
- HERPUD1 (homocysteine inducible ER protein with ubiquitin like domain 1)
- HNRNPD (heterogeneous nuclear ribonucleoprotein D)
- HSPA13 (heat shock protein family A (Hsp70) member 13)
- ICAM1 (intercellular adhesion molecule 1)
- IQSEC1 (IQ motif and Sec7 domain ArfGEF 1)
- IRF2 (interferon regulatory factor 2)
- JAG1 (jagged canonical Notch ligand 1)
- JRKL (JRK like)
- KDM5B (lysine demethylase 5B)
- KLF2 (KLF transcription factor 2)
- KLF6 (KLF transcription factor 6)
- KRCC1 (lysine rich coiled-coil 1)
- LAIR1 (leukocyte associated immunoglobulin like receptor 1)
- LDLRAP1 (low density lipoprotein receptor adaptor protein 1)
- LMNA (lamin A/C)
- LOC171220
- LRCH4 (leucine rich repeats and calponin homology domain containing 4)
- MAN1B1 (mannosidase alpha class 1B member 1)
- MAPK3 (mitogen-activated protein kinase 3)
- MMP25 (matrix metallopeptidase 25)
- MPPE1 (metallophosphoesterase 1)
- NCOA3 (nuclear receptor coactivator 3)
- NEU1 (neuraminidase 1)
- NFAT5 (nuclear factor of activated T cells 5)
- NIPAL2 (NIPA like domain containing 2)
- NOP16 (NOP16 nucleolar protein)
- OVGP1 (oviductal glycoprotein 1)
- PARP16 (poly(ADP-ribose) polymerase family member 16)
- PCMTD2 (protein-L-isoaspartate (D-aspartate) O-methyltransferase domain containing 2)
- PIGV (phosphatidylinositol glycan anchor biosynthesis class V)
- PLCD1 (phospholipase C delta 1)
- PPP1R7 (protein phosphatase 1 regulatory subunit 7)
- PRMT2 (protein arginine methyltransferase 2)
- PSPH (phosphoserine phosphatase)
- PUS7L (pseudouridine synthase 7 like)
- QTRT1 (queuine tRNA-ribosyltransferase catalytic subunit 1)
- RAD1 (RAD1 checkpoint DNA exonuclease)
- RBM5 (RNA binding motif protein 5)
- RNF19B (ring finger protein 19B)
- RPS6KA2 (ribosomal protein S6 kinase A2)
- SAT1 (spermidine/spermine N1-acetyltransferase 1)
- SEC22B (SEC22 homolog B, vesicle trafficking protein)
- SECISBP2L (SECIS binding protein 2 like)
- SGK1 (serum/glucocorticoid regulated kinase 1)
- SLC15A3 (solute carrier family 15 member 3)
- SLC35A5 (solute carrier family 35 member A5)
- SMOX (spermine oxidase)
- SPP1 (secreted phosphoprotein 1)
- SRD5A1 (steroid 5 alpha-reductase 1)
- SSX2IP (SSX family member 2 interacting protein)
- THEM6 (thioesterase superfamily member 6)
- TINF2 (TERF1 interacting nuclear factor 2)
- TMEM41B (transmembrane protein 41B)
- TPRA1 (transmembrane protein adipocyte associated 1)
- TPST1 (tyrosylprotein sulfotransferase 1)
- TRHDE (thyrotropin releasing hormone degrading enzyme)
- TRIB3 (tribbles pseudokinase 3)
- TSC22D3 (TSC22 domain family member 3)
- UBQLN4 (ubiquilin 4)
- ZNF280A (zinc finger protein 280A)

Down-regulated or lower (100):
- ACP2 (acid phosphatase 2, lysosomal)
- ADCY3 (adenylate cyclase 3)
- AIRIM (AFG2 interacting ribosome maturation factor)
- ALPK1 (alpha kinase 1)
- ANKRD11 (ankyrin repeat domain 11)
- ATAD2B (ATPase family AAA domain containing 2B)
- ATXN2 (ataxin 2)
- B4GALT2 (beta-1,4-galactosyltransferase 2)
- BDH1 (3-hydroxybutyrate dehydrogenase 1)
- C11ORF48
- CD38 (CD38 molecule)
- CEP72 (centrosomal protein 72)
- CHAF1B (chromatin assembly factor 1 subunit B)
- CHRNB2 (cholinergic receptor nicotinic beta 2 subunit)
- CHUK (component of inhibitor of nuclear factor kappa B kinase complex)
- CLPB (ClpB family mitochondrial disaggregase)
- CNP (2',3'-cyclic nucleotide 3' phosphodiesterase)
- COPS7B (COP9 signalosome subunit 7B)
- COQ6 (coenzyme Q6, monooxygenase)
- CORO7 (coronin 7)
- DAO (D-amino acid oxidase)
- DPH2 (diphthamide biosynthesis 2)
- FAM168B (family with sequence similarity 168 member B)
- FXN (frataxin)
- GATC (glutamyl-tRNA amidotransferase subunit C)
- GEMIN6 (gem nuclear organelle associated protein 6)
- GIT1 (GIT ArfGAP 1)
- GLOD4 (glyoxalase domain containing 4)
- GMEB1 (glucocorticoid modulatory element binding protein 1)
- GORASP1 (golgi reassembly stacking protein 1)
- GTF3C5 (general transcription factor IIIC subunit 5)
- HRAS (HRas proto-oncogene, GTPase)
- IMPDH1 (inosine monophosphate dehydrogenase 1)
- INF2 (inverted formin 2)
- INO80D (INO80 complex subunit D)
- KRI1 (KRI1 homolog)
- LAS1L (LAS1 like ribosome biogenesis factor)
- LOC100127972
- LOC285830
- MARCKSL1 (MARCKS like 1)
- MLPH (melanophilin)
- MPV17 (mitochondrial inner membrane protein MPV17)
- MRPL12 (mitochondrial ribosomal protein L12)
- MRPL19 (mitochondrial ribosomal protein L19)
- MRPS28 (mitochondrial ribosomal protein S28)
- MTHFD1 (methylenetetrahydrofolate dehydrogenase, cyclohydrolase and formyltetrahydrofolate synthetase 1)
- NABP2 (nucleic acid binding protein 2)
- NIP7 (nucleolar pre-rRNA processing protein NIP7)
- NOL6 (nucleolar protein 6)
- NPM3 (nucleophosmin/nucleoplasmin 3)
- NUBP2 (NUBP iron-sulfur cluster assembly factor 2, cytosolic)
- NVL (nuclear VCP like)
- OR7E156P (olfactory receptor family 7 subfamily E member 156 pseudogene)
- P2RY6 (pyrimidinergic receptor P2Y6)
- PEMT (phosphatidylethanolamine N-methyltransferase)
- PES1 (pescadillo ribosomal biogenesis factor 1)
- PEX26 (peroxisomal biogenesis factor 26)
- PFKFB3 (6-phosphofructo-2-kinase/fructose-2,6-biphosphatase 3)
- PIK3R5 (phosphoinositide-3-kinase regulatory subunit 5)
- PLOD1 (procollagen-lysine,2-oxoglutarate 5-dioxygenase 1)
- PPOX (protoporphyrinogen oxidase)
- PPP1R14D (protein phosphatase 1 regulatory inhibitor subunit 14D)
- RAD54L (RAD54 like)
- RANBP10 (RAN binding protein 10)
- RECQL4 (RecQ like helicase 4)
- RRP9 (ribosomal RNA processing 9, U3 small nucleolar RNA binding protein)
- SFMBT1 (Scm like with four mbt domains 1)
- SH3GL1 (SH3 domain containing GRB2 like 1, endophilin A2)
- SIRAL2 (SIR2 antiphage like 2)
- SLC10A1 (solute carrier family 10 member 1)
- SLC26A6 (solute carrier family 26 member 6)
- SLC5A6 (solute carrier family 5 member 6)
- SLCO4A1 (solute carrier organic anion transporter family member 4A1)
- SMYD5 (SMYD family member 5)
- SNAPC4 (small nuclear RNA activating complex polypeptide 4)
- SPR (sepiapterin reductase)
- SRRD (SRR1 domain containing)
- STAC (SH3 and cysteine rich domain)
- STRA13
- TAC3 (tachykinin precursor 3)
- TAF15 (TATA-box binding protein associated factor 15)
- TBL3 (transducin beta like 3)
- TCTN2 (tectonic family member 2)
- TGFBRAP1 (transforming growth factor beta receptor associated protein 1)
- TIMCC (TIM double twin CX3C motif chaperone)
- TJP2 (tight junction protein 2)
- TTI1 (TELO2 interacting protein 1)
- TUBG1 (tubulin gamma 1)
- TWF2 (twinfilin actin binding protein 2)
- UBE2O (ubiquitin conjugating enzyme E2 O)
- VPS11 (VPS11 core subunit of CORVET and HOPS complexes)
- WASHC5 (WASH complex subunit 5)
- WNT10B (Wnt family member 10B)
- XPC (XPC complex subunit, DNA damage recognition and repair factor)
- ZC3H3 (zinc finger CCCH-type containing 3)
- ZDHHC6 (zDHHC palmitoyltransferase 6)
- ZNF140 (zinc finger protein 140)
- ZNF443 (zinc finger protein 443)
- ZNF562 (zinc finger protein 562)
- ZNRD2 (zinc ribbon domain containing 2)

Gene list: thioridazine-1986
